Organism: Homo sapiens
Source: Enrichr library LINCS L1000 Chem Pert
Set type: genes differentially expressed after treatment with a drug or compound
Resource: https://clue.io/

Up-regulated or higher (82):
ARC, ASNS, ATF3, ATF4, AVPI1, BAG3, BTG2, CAPN6, CDKN1A, CHAC1, COL2A1, COL9A3, CTH, DDIT3, DLK1, DNAJA1, DNAJB1, DUSP1, DUSP2, DUSP5, DUSP6, DYRK3, EGR1, EGR2, EGR3,
EIF1, EIF5, FABP5, FOS, FOSB, GADD45B, HAPLN1, HBB, HBEGF, HLA-DPA1, HMOX1, HSPA1A, HSPA4L, HSPA5, HSPA6, HSPA8, HSPA9, HSPD1, HSPH1, IER2, IER5, IFRD1, IL1R2, JMJD6, JUN,
JUNB, KDM3A, KLF2, KLF4, KLHL21, KRT14, MCL1, ME1, NEFL, NEFM, NR4A1, NR4A2, NXF1, OSER1, PCDH9, PELI1, PHLDA1, PITX1, PMAIP1, PPP1R15A, PROM1, RGS2, RHCG, RHOB, SLC2A3,
SPINK5, SPRR3, TSC22D3, TUBB2A, TXNL4B, ZFAND5, ZFP36

Down-regulated or lower (66):
ALDH1A3, ALOX5, ANOS1, ANXA3, ANXA4, ARL4C, ARPP19, BHLHE41, C3, CASP10, CAV1, CCL2, CFI, CHN1, CLIC5, CP, CRIP2, CTSH, CYP1B1, DMXL2, DPM3, DUOX2, EFEMP1, ERBB4, FAP,
FEZ1, GPRC5A, GPRC5B, GSTM3, GUCY1A1, HOXA10, IGFBP7, ITGAV, ITGB4, KMO, KRT7, LIMCH1, LMO3, MARCKSL1, MMP7, MSLN, MSRB2, MYBPC1, NDUFA3, NEDD9, NFIB, NFKBIA, NUAK1, NXN, PALLD,
PLCB1, PLN, POSTN, PTGDS, PYCARD, RARRES1, RIN2, SDC4, SMAD3, SULF1, THBS1, TMEM47, TMPRSS3, TNNT1, TNS3, WT1

Gene set: LJP006 HS578T 3H-withaferin-a-10
